Gene list: Idebenone-2500 mg/kg in CMC-Rat-Liver-3d
Species: Rattus norvegicus
Database: Enrichr library DrugMatrix
Set type: genes differentially expressed in rat or human cells and tissues after a compound
Resource: https://ntp.niehs.nih.gov/drugmatrix/

Up-regulated or higher (318):
Npm1, Hnrnpk, Acsl1, C17h6orf62-ps1, Mrps30, Tmed9, Rab5if, Psmd6, Nipsnap1, Psmd9, Gk, Acadl, Fabp1, Ube2b, Rpsa, Plekhb1, Plrg1, Cltc, Suclg1, Cyp2c22, Canx, Slc38a3, Plpbp, Nifk, Ywhah,
Rnf130, Atp5po, Mrpl17, Lurap1l, Ugdh, A2m, Cdk9, Slc25a20, Cidea, Acadvl, Eif2s1, Micos10, Ammecr1l, Hprt1, Tent2, Pbld1, Polg2, Mbl1, Tarbp2, Wbp1l, Btf3, Usp3, Rsl1d1, Pkp2, Slc38a2,
Retsat, Akr1d1, Arf4, Ubl3, Hhex, Sorbs1, Gsta2, Tmem256, Crot, Mfsd2a, Cox18, Tmed2, Nudt21, Tnfrsf12a, Ppp2ca, Acsm2, G3bp2, Sod1, Txn1, Ppp2r1b, Anpep, Pitrm1, Mst1, Acaa2, Tram1,
Rps8, Nme1, Ube2l6, Sephs2, Rpl12, Mdh2, SULT1C1, Timm10, Alb, Pnpla2, Adi1, Csad, Cpt1a, Klf9, As3mt, Txnip, Aifm1, Cyp7a1, Cyp3a18, Tbce, Acox1, Emc3, Rps19, Fmo5, Immt,
Serpina10, Snrpel1, Cdv3l1, Rnf139, Cela1, Cp, Slc22a7, Dohh, Il6r, C1qbp, Hsd3b7, Phpt1, Pcca, Apoa1, Cisd1, Hsd17b12, Decr1, Tm9sf2, Acsl4, LOC679725, Igfbp2, Snx5, Gfm1, Ehhadh, Ubald1,
Hspe1, C4bpb, Psma6, Rbp1, Psmc2, Slc10a1, Arpin, Sod2, Acta2, Ctsl, Dstn, Cd63, Dusp11, Ephx1, Acaa1b, Ddx27, Bmal1, Stradb, Rpl10a, Psmc1, Wdr18, Sult1e1, Mecr, Cxcl1, Nek7,
Chkb, Serpina3n, Acadm, Retreg1, Psmd2, Cycs, Pgrmc2, Acsl3, Bri3, Cpt2, Pfkfb1, Pgam1, Actl6a, Snx3, Rps11, Ttn, Baz1a, Atp1b1, Rbbp7, Rheb, Fabp7, Zfx, Pgrmc1, Serpina3c, Sds,
Pdia5, Ap2m1, Chchd3, Gsr, Cyp51, Nob1, Alad, Gck, Eif4e, C4bpa, Timm23, Cyp3a23-3a1, Clk4, Hexa, Glyatl2, HIAT1, Psma1, UGT1A6, Nudt4, Cr1l, Tubb4b, Srm, Slc2a2, Psme1, Eif5,
Adh7, Timcc, Enc1, Mrps7, Net1, Pdia3, Tprg1l, Col18a1, Vnn1, Itih3, Mtss1, Apoa5, Fads2, Tcp1, Psmb3, Psmd3, Psma5, Phb2, Mpst, Cops4, Pcbp1, Uqcrc2, Esd, Srsf5, Slc27a2,
Comt, Atp5pb, Cldn3, Vdac2, Adtrp, Ces1c, Usp5, Ebpl, Chka, Aig1, Hnrnpm, Hadhb, Herpud1, Gstm1, Prdx1, RGD1564906, Cdc42, P4hb, Erlin1, Nipsnap3a, Psmb7, Eif4a1, LOC364802, Hadh, Stat3,
Grpel1, Tm4sf4, Sec11a, Acat1, Armcx3, Hmgcs1, Nedd8, Cyb5a, Serpind1, Rpl39, Nupr1, Ephx2, Lsm5, Pxmp4, Serp1, Ces1e, Arl8b, Fmo3, Tmem14c, Adora3, Gstt3, Bzw1, Selenof, Zfp354a, Ndufa5,
Psma4, Ugt2b15, Nedd4l, Ebp, Cyp2e1, Mrpl16, Itpa, Slc16a1, Fmo1, Eif3h, Rps6, Afg3l2, Cept1, Hspb8, Nqo1, Ivns1abp, Rbis, Hnrnpf, Pttg1ip, Tfam, Apoo, Slc37a4, Snrnp25, Nop58, Ptcd3,
Mtarc2, Kti12, Sar1b, Akr7a3, Hao2, Cyp2c6, Pcyt2, Hacl1, Pon1, Osbpl9, Ppp1cb, Lrpprc, Crat, Cebpa, Il6st, Agxt2, Mccc1, Ahcy

Down-regulated or lower (282):
Aadat, Abat, Abca8a, Abcb11, Abcc6, Abhd2, Acly, Acss2, Adh1c, Adhfe1, Akr1a1, Akr1c14, Alas2, Alcam, Aldh16a1, Aldh3a2, Amacr, Amfr, Ang, Ankrd46, Apcs, Apoa2, Apoc1, Apoe, Araf,
Arap1, Arhgef19, Asgr2, Tat, Atf3, Atp5f1c, Atp5mc1, Atp5mc2, Atp5mc3, Atp6v0b, Avpr1a, Azgp1, Baat, Banf1, Bcap31, Bles03, Bsg, C18h18orf32, C1qa, C1qb, C1s, C3, Ca3, Carhsp1, Cavin3,
Ccl6, Cd14, Cd302, Cd74, Cdc50a, Cdh17, Cdipt, Cdo1, CES5, Cfi, Churc1, Cideb, Cisd3, Clp1, Clpx, Cmbl, Cmpk1, Cmtr1, Cops9, Cox5a, Cox7b, Cpb2, Cpq, Csrp1, Ctdsp1,
Cth, Cxcl12, Cxxc5, Cyp2c11, Cyp2f4, Cyp4f6, Ddc, Dexi, Dgat2, Dmgdh, Dnase1l3, Dnpep, Eef1b2, Eif4g2, Enpep, Enpp3, Etfb, F10, Fam120a, Fasn, Fbp1, Fbxo9, Fbxw5, Fetub, Ftcd,
Fth1, Furin, G0s2, G6pc1, Gamt, Gbe1, Gc, Gcgr, Gckr, Gjb1, Glod5, Gls2, Glul, Gnmt, Grhpr, Grn, Gsta3, Gucy1b2, Gusb, Hal, Hmga2, Hp, Hrg, Hsd17b6, HSD3B,
Hspa5, Hspa8, Iah1, Ibsp, Icam1, Id2, Inmt, Insig2, Ip6k1, Isca2, Kank1, Khk, Pnp, Kmo, Lcat, Ldha, Lhpp, Lipc, Lman1, LOC120101643, Lrp1, Ltbp4, Lypla1, Mal2, Man1a1,
Manf, Maob, Map2k5, Marchf6, Mavs, Mcee, Mgat3, Mgat4b, Mgst1, Mpnd, Mrpl15, Mrps35, Mrps5, Msmo1, Mtarc1, Mvd, Napa, Ndufb8, Ndufs7, Nedd4, Nfe2l2, Nlgn2, Nlrp6, Nop10, Notch2,
Nr1h3, Nr1h4, Nrep, Nsdhl, Oaf, Pabir1, Papss2, Pck1, Pecr, Pex5, Pfdn1, Pgap6, Pgk1, Pkig, Pklr, Plbd1, Plg, Plpp3, Pc, Popdc2, Ppa1, Ppp1r3c, Ppp4r3a, Prkd3, Prodh1,
Prodh2, Prph, Psmb10, Psmb9, Pts, Pxmp2, Rab29, Rarres2, Rcbtb2, RGD1309362, RGD1561181, RGD1565157, Rida, Rnase4, Rpl10, Rpl23, Rpl29, Rpl32, Rpl6, Rps10, Rps15, Rps17, Rps7-ps20, Sdc2, Sdf4,
Sdhb, Sec63, Selenop, Serpina3m, Serping1, Sert1, Slc19a2, Slc25a25, Slc25a30, Slc34a2, Slc39a8, Slc6a13, Slco2b1, Smad5, Smim14, Smpd1, Smpdl3a, Snw1, Sparc, Spp2, Sqor, Srd5a1, Stac3, Stard10, Stat2,
Stmn1, Sult1a1, Sult2a1, Tacr1, Taldo1, Tfrc, Tmem150a, Tmem176a, Tmem205, Tmem50a, Tmpo, Tpcn1, Tpt1, Trappc1, Trnt1, Tsc22d1, Tspan31, Tst, Ttc13, Tuba1b, Txndc15, Ugp2, Upb1, Uqcc2, Uqcrh,
Urod, Vkorc1, Vtn, Xpo7, Yipf1, Zfhx4, Zfp36l1
